Procainamide (hydrochloride)_SW480
Homo sapiens, Harmonizome dataset Tahoe Therapeutics Tahoe 100M Perturbation Atlas

Procainamide (hydrochloride) perturbation in SW480 cell line (Tahoe Therapeutics)

Set type: drug perturbation
Association: gene-drug perturbation associations by differential expression of gene following drug perturbation
Measurement: gene expression by RNA-seq

Increased expression (100):
HSP90AB1, AKAP12, GBE1, HSP90AA1, ESYT2, ROBO2, ZNF292, ANLN, ENO1, NPM1, RPS2, P4HA1, GOLGA4, SET, TOP2A, YWHAE, RPS12, TXNIP, PDGFA, KIZ, ROBO1, TMF1, PPFIBP1, DDIT4, RPL21,
CDKAL1, SBF2, DSPP, H1-2, PCBP2, MGAT5, HSPD1, HNRNPU, MSN, CENPF, OGA, HSP90B1, MEF2A, RPS6, HSD17B12, KMT2C, H1-4, CD46, MACF1, RPS8, SETD5, ANP32B, CTNNA1, CEP95, BRWD3,
PCCA, PRRC2C, TMCC1, RPL37A, ASPH, KMT2E, RPS3, JMJD1C, MIS18BP1, RPS7, SP3, DCBLD2, EFNB2, HNRNPA1, MKI67, HNRNPM, MBNL1, FHIP1A, ITPRID2, KTN1, ARHGAP32, HELZ, ARHGAP18, YEATS2, KDM6A,
ABHD2, ZMYND8, ITGA6, LUC7L3, BNIP3L, BHLHE40, UBA6, FNIP1, TNKS, BTG1, LDHA, PNISR, PNN, EIF4B, ERRFI1, NACA, AP3B1, HADHA, HNRNPR, BIRC6, FXR1, RACK1, SERINC1, PLIN2, NAV2

Decreased expression (100):
NKD1, EGR1, SLC38A2, LOC102724023, VCL, TNS3, ACTN4, TMSB10, SLC2A1, SYT1, RPL35A, SPATA13, SNTB1, INTS6, NCEH1, RPLP1, IARS1, TBC1D8, SMURF2, BCL2L1, CCND1, ACTG1, HUWE1, SLC7A1, MYC,
GNB1, CDK6, HNRNPH1, DUSP6, CTDSPL, HDAC4, MTHFD1L, COBL, EZR, SLC7A11, ANKRD17, LMO7, SLC38A1, JUN, YAP1, WNK1, PHLDA1, GMDS, POLR2A, PKM, UBAP2, LOC112694756, MT2A, EEF2, CBX3,
TMEM123, SERPINE1, ACTN1, TNS4, RALY, TBL1XR1, DNAH14, DDX5, ITPR2, SLC1A5, ZSWIM6, FRAS1, SYNJ2, PKP4, TGM2, HLCS, XRCC5, FOS, AFAP1L2, STK24, SEPTIN9, IMMP2L, SF3B3, KMT2D, CNOT1,
FOXP1, GATAD2A, MYH9, ASNS, RPS24, CRK, RAB7A, NPR2, MYO1E, SH3D19, AARS1, FARP1, EIF4G3, CBFB, POTEF, PITPNB, COMMD10, PTPN14, SLC12A2, MTAP, SPRED2, TNRC18, PDLIM5, PHF14, SCN5A
